# LJP008 HT29 24H-mocetinostat-0.12

Organism: Homo sapiens
Source: Enrichr library LINCS L1000 Chem Pert
Set type: genes differentially expressed after treatment with a drug or compound
Resource: https://clue.io/

Up-regulated or higher (81):
EIF1AY VIM CLIC1 ACTN1 NELL2 HS2ST1 RIMS3 EPHA3 CDH1 MT2A DDX3Y NEAT1 CDKN1A NIPSNAP1 KRT19 FKBP1B GLRX FOXO4 GSTM3 H1-0 WDTC1 ARG2 COL14A1 MAP1B SLC7A11
IER3 OAT AHR NDRG1 CSRP1 RTN3 CTNNB1 IPCEF1 SORD FABP7 SDC4 EVI2B SRD5A1 NR2F1 SLC2A3 HSPB1 LPAR6 HDAC1 TUBA1A LEF1 PTN CHPT1 GDPD5 SOX9 TSPAN4
RPL37A CHRDL1 TUBB2B MSN DNAJC12 AGR2 KRT6B RAB4A MT1F FCGBP MAF DPYSL2 EVI2A KRT14 MT1X IGFBP4 PEG10 SERPINB2 LIPG NQO1 PNMA2 RPS11 VAT1 SERPINE2 S100A10
INHBB SCML1 LAPTM4B PDK4 DUSP10 LCK

Down-regulated or lower (49):
- ADI1 (acireductone dioxygenase 1)
- ALDH2 (aldehyde dehydrogenase 2 family member)
- ASS1 (argininosuccinate synthase 1)
- ATF5 (activating transcription factor 5)
- BPHL (biphenyl hydrolase like)
- COBLL1 (cordon-bleu WH2 repeat protein like 1)
- CTSO (cathepsin O)
- DST (dystonin)
- ECPAS (Ecm29 proteasome adaptor and scaffold)
- FAM120A (family with sequence similarity 120 member A)
- FIS1 (fission, mitochondrial 1)
- FKBP11 (FKBP prolyl isomerase 11)
- GATAD1 (GATA zinc finger domain containing 1)
- GRB14 (growth factor receptor bound protein 14)
- GRIA2 (glutamate ionotropic receptor AMPA type subunit 2)
- GUCY1A1 (guanylate cyclase 1 soluble subunit alpha 1)
- GYG1 (glycogenin 1)
- H2BC8 (H2B clustered histone 8)
- HLA-DQA1 (major histocompatibility complex, class II, DQ alpha 1)
- ITFG1 (integrin alpha FG-GAP repeat containing 1)
- LOXL1 (lysyl oxidase like 1)
- LTF (lactotransferrin)
- MECOM (MDS1 and EVI1 complex locus)
- MGLL (monoglyceride lipase)
- NPRL2 (NPR2 like, GATOR1 complex subunit)
- NR2F2 (nuclear receptor subfamily 2 group F member 2)
- NR4A2 (nuclear receptor subfamily 4 group A member 2)
- NREP (neuronal regeneration related protein)
- PCSK1 (proprotein convertase subtilisin/kexin type 1)
- PDLIM1 (PDZ and LIM domain 1)
- PITRM1 (pitrilysin metallopeptidase 1)
- PLAGL1 (PLAG1 like zinc finger 1)
- PLOD2 (procollagen-lysine,2-oxoglutarate 5-dioxygenase 2)
- PRKRA (protein activator of interferon induced protein kinase EIF2AK2)
- PTGS1 (prostaglandin-endoperoxide synthase 1)
- PTP4A3 (protein tyrosine phosphatase 4A3)
- RUFY3 (RUN and FYVE domain containing 3)
- SCUBE2 (signal peptide, CUB domain and EGF like domain containing 2)
- SLC27A2 (solute carrier family 27 member 2)
- ST7 (suppression of tumorigenicity 7)
- SULF1 (sulfatase 1)
- TCERG1 (transcription elongation regulator 1)
- TNFRSF21 (TNF receptor superfamily member 21)
- TNFSF10 (TNF superfamily member 10)
- TTC39A (tetratricopeptide repeat domain 39A)
- VTCN1 (V-set domain containing T cell activation inhibitor 1)
- XIST (X inactive specific transcript)
- ZEB1 (zinc finger E-box binding homeobox 1)
- ZIC1 (Zic family zinc finger 1)
